Gene list: AC-20-SO29_1uM
Species: Homo sapiens
Database: Harmonizome dataset NIBR DRUG-seq U2OS MoA Box Gene Expression Profiles
Description: Dose=1uM, Fluvoxamine, 5-HT Reuptake Inhibitors targeting SLC6A4 (Novartis, 5324346)
Link: https://pubchem.ncbi.nlm.nih.gov/compound/5324346
Set type: drug perturbation
Association: gene-drug perturbation associations by differential expression of gene following drug perturbation
Measurement: gene expression by RNA-seq

Increased expression (11):
CCT7 BLVRB ABHD14B RPS9 FAU MRPL57 RPS5 MAPK12 NDUFA11 TRAPPC2L RPS15

Decreased expression (9):
- GTPBP3 (GTP binding protein 3, mitochondrial)
- ZNF496 (zinc finger protein 496)
- KANK2 (KN motif and ankyrin repeat domains 2)
- BUB1 (BUB1 mitotic checkpoint serine/threonine kinase)
- NIN (ninein)
- MICAL2 (microtubule associated monooxygenase, calponin and LIM domain containing 2)
- YBX3 (Y-box binding protein 3)
- HNRNPA2B1 (heterogeneous nuclear ribonucleoprotein A2/B1)
- RFX4 (regulatory factor X4)
